Gene list: Busulfan_NCI-H661
Species: Homo sapiens
Database: Harmonizome dataset Tahoe Therapeutics Tahoe 100M Perturbation Atlas
Description: Busulfan perturbation in NCI-H661 cell line (Tahoe Therapeutics)
Set type: drug perturbation
Association: gene-drug perturbation associations by differential expression of gene following drug perturbation
Measurement: gene expression by RNA-seq

Increased expression (100):
- COL5A2 (collagen type V alpha 2 chain)
- HSP90AB1 (heat shock protein 90 alpha family class B member 1)
- HSP90AA1 (heat shock protein 90 alpha family class A member 1)
- NTM (neurotrimin)
- HSPD1 (heat shock protein family D (Hsp60) member 1)
- MKI67 (marker of proliferation Ki-67)
- SEMA3C (semaphorin 3C)
- HNRNPA2B1 (heterogeneous nuclear ribonucleoprotein A2/B1)
- THBS1 (thrombospondin 1)
- PCDH9 (protocadherin 9)
- RBMS3 (RNA binding motif single stranded interacting protein 3)
- COL3A1 (collagen type III alpha 1 chain)
- CENPF (centromere protein F)
- TOP2A (DNA topoisomerase II alpha)
- HNRNPU (heterogeneous nuclear ribonucleoprotein U)
- NPM1 (nucleophosmin 1)
- SYNE2 (spectrin repeat containing nuclear envelope protein 2)
- ITGB1 (integrin subunit beta 1)
- TENM3 (teneurin transmembrane protein 3)
- UACA (uveal autoantigen with coiled-coil domains and ankyrin repeats)
- MATR3 (matrin 3)
- PDGFC (platelet derived growth factor C)
- ID2 (inhibitor of DNA binding 2)
- YAP1 (Yes1 associated transcriptional regulator)
- EMP1 (epithelial membrane protein 1)
- PROS1 (protein S)
- VCL (vinculin)
- CKAP5 (cytoskeleton associated protein 5)
- SMCHD1 (structural maintenance of chromosomes flexible hinge domain containing 1)
- FAM171B (family with sequence similarity 171 member B)
- ANLN (anillin, actin binding protein)
- CCT5 (chaperonin containing TCP1 subunit 5)
- CLSPN (claspin)
- TXNRD1 (thioredoxin reductase 1)
- SMARCA5 (SNF2 related chromatin remodeling ATPase 5)
- ZNF608 (zinc finger protein 608)
- PDLIM5 (PDZ and LIM domain 5)
- DNAJC5 (DnaJ heat shock protein family (Hsp40) member C5)
- ZNF711 (ZFX family zinc finger ZNF711)
- ERBB4 (erb-b2 receptor tyrosine kinase 4)
- SMC4 (structural maintenance of chromosomes 4)
- HNRNPH1 (heterogeneous nuclear ribonucleoprotein H1)
- SET (SET nuclear proto-oncogene)
- RAD21 (RAD21 cohesin complex component)
- HSPH1 (heat shock protein family H (Hsp110) member 1)
- GLO1 (glyoxalase I)
- RERE (arginine-glutamic acid dipeptide repeats)
- ITPR2 (inositol 1,4,5-trisphosphate receptor type 2)
- PSMD14 (proteasome 26S subunit, non-ATPase 14)
- DIAPH3 (diaphanous related formin 3)
- EIF4G2 (eukaryotic translation initiation factor 4 gamma 2)
- CHD4 (chromodomain helicase DNA binding protein 4)
- PRPF8 (pre-mRNA processing factor 8)
- CCSER1 (coiled-coil serine rich protein 1)
- YWHAZ (tyrosine 3-monooxygenase/tryptophan 5-monooxygenase activation protein zeta)
- HMGB2 (high mobility group box 2)
- CCT6A (chaperonin containing TCP1 subunit 6A)
- CDH10 (cadherin 10)
- CDK6 (cyclin dependent kinase 6)
- TRA2A (transformer 2 alpha homolog)
- MYEF2 (myelin expression factor 2)
- UBQLN1 (ubiquilin 1)
- EPB41L2 (erythrocyte membrane protein band 4.1 like 2)
- VPS13A (vacuolar protein sorting 13 homolog A)
- CSE1L (chromosome segregation 1 like)
- FAT1 (FAT atypical cadherin 1)
- RFC3 (replication factor C subunit 3)
- TMSB4X (thymosin beta 4 X-linked)
- PCLO (piccolo presynaptic cytomatrix protein)
- XPR1 (xenotropic and polytropic retrovirus receptor 1)
- TAS2R14 (taste 2 receptor member 14)
- CALM2 (calmodulin 2)
- OLA1 (Obg like ATPase 1)
- PTPN11 (protein tyrosine phosphatase non-receptor type 11)
- TPM3 (tropomyosin 3)
- KNL1 (kinetochore scaffold 1)
- SFRP4 (secreted frizzled related protein 4)
- KIF4A (kinesin family member 4A)
- FUBP1 (far upstream element binding protein 1)
- ROCK2 (Rho associated coiled-coil containing protein kinase 2)
- USP3 (ubiquitin specific peptidase 3)
- HNRNPA1 (heterogeneous nuclear ribonucleoprotein A1)
- ZBTB41 (zinc finger and BTB domain containing 41)
- ELOVL5 (ELOVL fatty acid elongase 5)
- EIF4A2 (eukaryotic translation initiation factor 4A2)
- NBEA (neurobeachin)
- GOLGA4 (golgin A4)
- LRMDA (leucine rich melanocyte differentiation associated)
- NUSAP1 (nucleolar and spindle associated protein 1)
- GBE1 (1,4-alpha-glucan branching enzyme 1)
- MAPKAP1 (MAPK associated protein 1)
- LIN28B (lin-28 RNA binding posttranscriptional regulator B)
- ITSN2 (intersectin 2)
- NKD1 (NKD inhibitor of Wnt signaling pathway 1)
- TLK1 (tousled like kinase 1)
- KNTC1 (kinetochore associated 1)
- NPR2 (natriuretic peptide receptor 2)
- LOC102724023 (glutamine amidotransferase class 1 domain containing 3B)
- GOLGB1 (golgin B1)
- CCNA2 (cyclin A2)

Decreased expression (100):
- TMSB10 (thymosin beta 10)
- VIM (vimentin)
- CTNNA2 (catenin alpha 2)
- RPS16 (ribosomal protein S16)
- HSPA5 (heat shock protein family A (Hsp70) member 5)
- RPS6 (ribosomal protein S6)
- WSB1 (WD repeat and SOCS box containing 1)
- RPS8 (ribosomal protein S8)
- RPL5 (ribosomal protein L5)
- MDK (midkine)
- PPP1R12A (protein phosphatase 1 regulatory subunit 12A)
- RPL23 (ribosomal protein L23)
- BACH2 (BACH transcriptional regulator 2)
- TPT1 (tumor protein, translationally-controlled 1)
- GARS1 (glycyl-tRNA synthetase 1)
- RPS12 (ribosomal protein S12)
- RPL35A (ribosomal protein L35a)
- PHIP (PHIP subunit of CUL4-Ring ligase complex)
- COL11A1 (collagen type XI alpha 1 chain)
- COL1A2 (collagen type I alpha 2 chain)
- ANKRD12 (ankyrin repeat domain 12)
- PTMA (prothymosin alpha)
- GPC3 (glypican 3)
- PARD3B (par-3 family cell polarity regulator beta)
- SMYD3 (SET and MYND domain containing 3)
- RPL37A (ribosomal protein L37a)
- RPS13 (ribosomal protein S13)
- SIPA1L3 (signal induced proliferation associated 1 like 3)
- ZFAND3 (zinc finger AN1-type containing 3)
- RPL36A (ribosomal protein L36a)
- ITGAV (integrin subunit alpha V)
- RPL26 (ribosomal protein L26)
- ADGRV1 (adhesion G protein-coupled receptor V1)
- MRPS6 (mitochondrial ribosomal protein S6)
- SNX6 (sorting nexin 6)
- RPS19 (ribosomal protein S19)
- JMJD1C (jumonji domain containing 1C)
- CTNNA3 (catenin alpha 3)
- NACA (nascent polypeptide associated complex subunit alpha)
- S100A9 (S100 calcium binding protein A9)
- RPL31 (ribosomal protein L31)
- HS6ST2 (heparan sulfate 6-O-sulfotransferase 2)
- GSE1 (Gse1 coiled-coil protein)
- RPS3 (ribosomal protein S3)
- PLPP1 (phospholipid phosphatase 1)
- CUX1 (cut like homeobox 1)
- GAPDH (glyceraldehyde-3-phosphate dehydrogenase)
- FNDC3B (fibronectin type III domain containing 3B)
- TBL1X (transducin beta like 1 X-linked)
- PRRC2C (proline rich coiled-coil 2C)
- TENM2 (teneurin transmembrane protein 2)
- PFN1 (profilin 1)
- RAI1 (retinoic acid induced 1)
- RPS27A (ribosomal protein S27a)
- FBXO17 (F-box protein 17)
- CDH4 (cadherin 4)
- RALGAPA1 (Ral GTPase activating protein catalytic subunit alpha 1)
- BCAT1 (branched chain amino acid transaminase 1)
- CAMTA1 (calmodulin binding transcription activator 1)
- IRF2BP2 (interferon regulatory factor 2 binding protein 2)
- HCN1 (hyperpolarization activated cyclic nucleotide gated potassium channel 1)
- CNRIP1 (cannabinoid receptor interacting protein 1)
- SLC38A2 (solute carrier family 38 member 2)
- SLIT2 (slit guidance ligand 2)
- LAMC1 (laminin subunit gamma 1)
- IMMP2L (inner mitochondrial membrane peptidase subunit 2)
- RPLP0 (ribosomal protein lateral stalk subunit P0)
- RPL9 (ribosomal protein L9)
- NCOR2 (nuclear receptor corepressor 2)
- PGK1 (phosphoglycerate kinase 1)
- EIF1 (eukaryotic translation initiation factor 1)
- CALR (calreticulin)
- WASF2 (WASP family member 2)
- DDAH1 (dimethylarginine dimethylaminohydrolase 1)
- PBX3 (PBX homeobox 3)
- UBE2K (ubiquitin conjugating enzyme E2 K)
- TMEM41B (transmembrane protein 41B)
- P4HA1 (prolyl 4-hydroxylase subunit alpha 1)
- MED13L (mediator complex subunit 13L)
- NEBL (nebulette)
- SRP54 (signal recognition particle 54)
- MAP4 (microtubule associated protein 4)
- RBM20 (RNA binding motif protein 20)
- RAB6A (RAB6A, member RAS oncogene family)
- HDAC9 (histone deacetylase 9)
- NPEPPS (aminopeptidase puromycin sensitive)
- RPL37 (ribosomal protein L37)
- HS3ST5 (heparan sulfate-glucosamine 3-sulfotransferase 5)
- BIRC6 (baculoviral IAP repeat containing 6)
- EEF1G (eukaryotic translation elongation factor 1 gamma)
- RPL11 (ribosomal protein L11)
- GNAS (GNAS complex locus)
- ISG15 (ISG15 ubiquitin like modifier)
- SRPK2 (SRSF protein kinase 2)
- UBC (ubiquitin C)
- RPS25 (ribosomal protein S25)
- ATXN2 (ataxin 2)
- SIK3 (SIK family kinase 3)
- VPS13B (vacuolar protein sorting 13 homolog B)
- SAMD4A (sterile alpha motif domain containing 4A)
